A-CA-04-2009(H1N1)_36Hour_23935999_GSE47961
Homo sapiens, Harmonizome dataset GEO Signatures of Differentially Expressed Genes for Viral Infections

Study: GSE47961
Link: http://www.ncbi.nlm.nih.gov/geo/query/acc.cgi?acc=GSE47961
Set type: virus perturbation
Association: gene-virus associations by differential expression of gene following viral infection
Measurement: gene expression by microarray

Increased expression (300):
NMI, OASL, CARD16, MX1, DDX60L, RAB10, RIGI, CARINH, IFIT5, XAF1, CLIP4, SP110, C1R, ITGB8, TRIM38, BID, TMEM11, EIF2AK2, JUNB, THTPA, TRAF3IP2, USP30-AS1, EXOSC9, SCNM1, TRANK1,
ADAM8, ATIC, VMA21, NAPG, PRDM1, ANKRD12, ZNF410, GCA, PTPN2, HSP90B1, PNPT1, ACE2, CEP72, POLR3C, RTP4, MLKL, GBP4, TRIM22, IFIH1, SMG8, DHX36, LMO2, POMP, ZFYVE26, IL22RA1,
USP18, IFIT2, PDGFRL, PHF11, CWF19L2, LYSMD2, CD82, ZBP1, HERC6, TDRD7, TAP1, APOBEC3G, GPN2, ZC3HAV1, MID2, UMPS, CEBPB, BATF2, SRFBP1, ISG20, PGCKA1, FAM86FP, SLC15A3, DHX58, H2AC17,
DENND2C, BLZF1, PABIR3, ATL3, MTF2, SP140, BDKRB1, PSMA6, RAD54L2, PHACTR4, LMO7, RPS6KC1, MICB, PLSCR1, BTN3A3, GRAMD1B, RNF114, CXCL10, NSF, TNFSF13B, B3GNT3, BCL2L14, SAMD9L, H3-5, STRN3,
GBP3, PSMA1, LAYN, CCDC50, MST1R, GNL2, ASH1L-AS1, MAX, BTN3A2, DNAJA3, CD55, HLA-G, CXCL2, CALCOCO2, IFI30, C3orf52, SPPL2A, OAS3, YEATS2, ISG15, TLR3, IFI16, IFIT1, ZMYND15, APOL3,
KRABD5, MDM2, HINT3, HSCB, SLC25A28, CCDC59, MARVELD3, STAT5A, SENP5, COA6, LARP4, CFLAR, ABAT, KHNYN, SLC39A8, SPECC1, UBE2D3, APOBEC3A, PTPRA, VRK2, CDV3, SLCO3A1, UBD, SNHG15, RRBP1,
AIM2, DUSP5, KLHDC7B, FAS, FAM241A, TMED7, ALKBH1, ETV7, BTN3A1, WARS1, IL15RA, PLEKHA7, IER2, LACTB2, SAP30BP, LOC100506544, CEP43, SYNCRIP, NUB1, HESX1, IFIT3, AGMAT, C1orf116, BTG3, CCL28,
TARS1, USP15, DIAPH1, SLFN5, MRPS10, MX2, PLD6, SETX, TINF2, IL36RN, H2BC12, MAK16, TMX1, GBP1, GRPEL2, BIRC3, INTS7, RPF2, LINC00623, FAM135A, PSMB2, S100PBP, ADAR, FKBP4, POLR1H,
ADGRF1, WDR5, SLC7A7, SLC38A9, ZBTB2, ALS2, ZNF845, DRAP1, DDX19A, RAB21, SLFN12, IL4I1, DENND2D, SNAPC5, DHX8, NKAPL, UBE2Z, TNFRSF10A-DT, APOBEC3C, NUCLEOLIN, CASP5, CGAS, VPS33A, RHBDD1, UBQLN1,
HIVEP1, CXCL3, FXYD3, DEDD, LTV1, NF1, FAM86B2, L3HYPDH, GTPBP10, ZNF35, UBE2V1, SAP18, NFKBIA, MASTL, TMEM41A, ASB7, CLDN23, RAB5A, LAMP3, HLA-DQA1, NOD2, PARP12, LGALS9C, GTF2H3, LPAR1,
IL18R1, RHBDF2, PCGF5, CASP10, LAP3, IRF2, PDCD2L, DIMT1, PSME1, ENDOD1, RCL1, NOLC1, RNF149, XPO5, HBEGF, PLAAT2, PPA1, MUC15, BIK, HERC5, SUSD3, USP6NL, SIKE1, IFI6, H3C13,
FKBP1A, ERAP2, TTC32, PRKRIP1, IFI44L, RRS1, ITPRIP, SP1, MED10, SPART, FUT3, AHCYL2, LIN7C, IFITM4P, TMEM60, GTPBP1, ARL5B, IMP4, HCAR3, E2F6, NOP56, SRPK1, FBXO39, TTF1, ZCCHC2

Decreased expression (300):
MMGT1, GOT1, USP48, PIGZ, PPIA, GALNT11, NOXA1, CDC42BPA, NINL, CRYL1, ATP5F1A, ERMP1, PTPN18, GLYATL1, SERF2, HMGB3, LOC642852, FTL, AIG1, MGST3, HTRA1, TTC3P1, SUMF1, PHPT1, GNPAT,
ZDHHC20, ZNF512B, EPN2, SLC1A1, ANAPC4, ALDH7A1, TMEM230, MKNK2, THBS3, MAEA, GOLGA2P5, TST, CERK, TMA7, PYGB, DDX6, LOC220729, BAHD1, CAT, IGBP1, KLHL12, DAD1, CIAO2A, VTI1B, RARS2,
RPA1, LOC100505938, LOC389831, REEP6, RNF130, SULT1A2, ZBTB5, SUGP2, CCNDBP1, LPP, SORL1, GOLGA2, ULK3, PPP2R2D, DHCR7, AMZ2P1, DCP2, CUL4A, RCCD1, ALDH2, CDK5RAP2, NSMCE1, CTNNAL1, CTSF, OSBPL1A,
AACS, SERINC5, AMT, EEIG1, NAGLU, ATG4A, PRADC1, HGD, NME3, ARL1, KIAA0232, POC1B, ABTB1, SORT1, EIF3L, MUC16, SLC37A4, PEMT, PCBD1, SND1, ATRN, HDAC1, BAG3, SYTL1, CANX,
DENND10, OLFML2A, CLTC, SHMT1, ADH5, SRGAP2C, CHCHD2, WDR6, DPP8, POLR2J, CHADL, VCL, TBC1D9, HACL2, CYB5A, CMTM4, DAZAP2, PRPF8, NCOA3, ELP5, MAGED1, TM9SF2, ITGAE, SLC40A1, MRPL34,
LNPK, HAUS1, MINDY1, H2AZ1, GOLPH3L, NAA35, ZNF587, TNFSF12, COPA, MRPS34, TMEM203, TCEAL4, KIAA1191, NAXE, MKKS, CDK2AP1, TGFBR2, ARL6IP5, RPLP1, ATP6AP2, YJU2B, TRAF7, TMEM14A, SYNGR1, RTL8A,
IAH1, RNF128, SLC39A13, ST6GALNAC6, EEPD1, CROCCP2, FCGRT, PTDSS2, IPO5, GLRB, SMARCE1, MRPL51, MDH1, BEX3, CUEDC2, PABPC1, IDE, PHKA2, NBAS, PYGO2, TP53TG1, XRCC5, MEGF6, RPSA, SKA3,
RPL7A, CNNM3, TMEM121, RCN2, HLTF, CTDSP2, OBSL1, ZNF506, FDFT1, RB1CC1, MST1, TAF1C, EIF4H, NBPF15, NSL1, SMIM3, CCNI, DSTN, PDE11A, IARS2, ASIC1, APMAP, TPD52L1, USP3, GNPTG,
RPLP0P2, DHX40, MAN1C1, C1orf35, TMEM106C, BCL6, PARVA, DERA, KLF9, UQCR11, NDUFB8, SMARCA1, NEBL, EEF1G, SAMM50, ARGLU1, LAPTM4B, FCSK, HSD17B4, NHSL3, IP6K2, C14orf93, SERINC3, RPSAP52, TMEM218,
CCNO, NPDC1, MBTPS1, DQX1, PFKM, YBX1, REXO2, RPL23AP82, TM7SF2, ATP5F1C, MTOR, CNOT6L, ZNF439, ZNF84, CAPN10, PIGT, POLR2L, GATD3, RAB4A, GSE1, FAM13B, HDAC5, SKP1, SULT1A4, ALDH4A1,
TMEM80, SLC39A6, UBL3, TBL1XR1, H3-3A, MACROD1, NT5DC2, ATG5, THAP1, ELP1, ANKRD27, SMARCD2, LAMB2, INPP5K, LEPROTL1, ARRB2, GMCL1, TRIM2, PCYOX1, SLC45A4, SDR39U1, ZDHHC4, NDUFA2, ATP5PF, RACK1,
SNRNP70, LOC390705, COPZ1, C12orf57, UQCRH, UQCRFS1, CMTM6, PMPCA, DPM3, STK38, TRIM13, DDX17, LOC100130691, DBT, PPP3CA, PCNP, UBE2E3, KYAT1, GNG10, PRDX2, TMEM59, FBXO9, DYNC1LI2, STARD7, CHMP3
